Set: dinorcitalopram-oxalate
Species: Homo sapiens
Database: Harmonizome dataset LINCS L1000 CMAP Chemical Perturbation Consensus Signatures
Set type: small molecule perturbation
Association: gene-small molecule associations by differential expression of gene following small molecule perturbation
Measurement: gene expression by L1000 assay

Increased expression (1):
- MAP7 (microtubule associated protein 7)

Decreased expression (3):
- NUP85 (nucleoporin 85)
- VPS28 (VPS28 subunit of ESCRT-I)
- TOMM34 (translocase of outer mitochondrial membrane 34)
